LJP006 MCF10A 3H-PHA-793887-0.12
Homo sapiens, Enrichr library LINCS L1000 Chem Pert

Set type: genes differentially expressed after treatment with a drug or compound
Resource: https://clue.io/

Up-regulated or higher (44):
ACP3, AGT, CDKN1C, CHMP6, CHN1, CHRNA1, CLEC2B, COL1A1, DST, EPHB2, FGFR4, GMPR, GPX1, HERC5, IFITM1, IGFBP5, KIF5C, LAPTM5, LEF1, LGR5, MAGEA3, MAGEA6, MB, MN1, NCOA1,
NPY, ODC1, P4HA2, PDE10A, PLCB1, PPP3CA, PTPRD, REG3A, RRAGD, SERPINI1, SPP1, STC1, TCF4, TFPI2, TMOD1, TPM1, TSPAN7, TTN, ZNF423

Down-regulated or lower (59):
SERPINE1, ENO1, FBLN5, CD24, KRT7, KCTD12, PTGDS, MMP7, KRT17, AKR1C2, CD164, ZFAND5, CAV2, CDV3, DUSP6, LTF, CCNA2, MYC, MT1X, ASPH, MCL1, SPRED2, SLPI, TACSTD2, KRT23,
HSP90B1, CITED2, CSTA, MAP7, TWF1, PPA1, RCAN1, SLC39A6, EIF5, ACTB, GAS1, RARRES1, PERP, DST, FGFR2, ATP13A3, TGFBR2, EIF4G1, KRT5, PIP, EZR, DCN, MGLL, TRIM29, C1orf116,
SCD, CANX, KRT14, ATP1A1, CAV1, OSBPL1A, ANXA3, GTF2I, BCLAF1
